# CPC009 HCC515 6H-mls-0390945.0001-10.0

Organism: Homo sapiens
Source: Enrichr library LINCS L1000 Chem Pert
Set type: genes differentially expressed after treatment with a drug or compound
Resource: https://clue.io/

Up-regulated or higher (72):
- ABCD3 (ATP binding cassette subfamily D member 3)
- ACOX1 (acyl-CoA oxidase 1)
- ADCY2 (adenylate cyclase 2)
- ALDH18A1 (aldehyde dehydrogenase 18 family member A1)
- ALDH6A1 (aldehyde dehydrogenase 6 family member A1)
- ALDOB (aldolase, fructose-bisphosphate B)
- AMDHD2 (amidohydrolase domain containing 2)
- AP3S2 (adaptor related protein complex 3 subunit sigma 2)
- APEH (acylaminoacyl-peptide hydrolase)
- APOC4 (apolipoprotein C4)
- APOD (apolipoprotein D)
- APOF (apolipoprotein F)
- ASGR2 (asialoglycoprotein receptor 2)
- ATG3 (autophagy related 3)
- ATP8A1 (ATPase phospholipid transporting 8A1)
- ATXN10 (ataxin 10)
- B4GALT1 (beta-1,4-galactosyltransferase 1)
- BRCA2 (BRCA2 DNA repair associated)
- BTD (biotinidase)
- C2orf68 (chromosome 2 open reading frame 68)
- CBLL1 (Cbl proto-oncogene like 1)
- CCKBR (cholecystokinin B receptor)
- CCR9 (C-C motif chemokine receptor 9)
- CD44 (CD44 molecule (IN blood group))
- CD55 (CD55 molecule (Cromer blood group))
- CD8B (CD8 subunit beta)
- CDC40 (cell division cycle 40)
- CDHR1 (cadherin related family member 1)
- CDK6 (cyclin dependent kinase 6)
- CERS4 (ceramide synthase 4)
- CLTB (clathrin light chain B)
- CRY2 (cryptochrome circadian regulator 2)
- DAP (death associated protein)
- DDX19A (DEAD-box helicase 19A)
- DHRS7 (dehydrogenase/reductase 7)
- DKC1 (dyskerin pseudouridine synthase 1)
- DKFZP434A062 (uncharacterized LOC26102)
- DTL (denticleless E3 ubiquitin protein ligase adapter)
- EDA2R (ectodysplasin A2 receptor)
- ERLIN1 (ER lipid raft associated 1)
- EXT1 (exostosin glycosyltransferase 1)
- GATA2 (GATA binding protein 2)
- GLP1R (glucagon like peptide 1 receptor)
- HADHA (hydroxyacyl-CoA dehydrogenase trifunctional multienzyme complex subunit alpha)
- HTR3A (5-hydroxytryptamine receptor 3A)
- IPO9 (importin 9)
- ITGA2B (integrin subunit alpha 2b)
- ITGB3 (integrin subunit beta 3)
- JPT2 (Jupiter microtubule associated homolog 2)
- KLHL21 (kelch like family member 21)
- LIMCH1 (LIM and calponin homology domains 1)
- LMF2 (lipase maturation factor 2)
- NPBWR2 (neuropeptides B and W receptor 2)
- NPHS1 (NPHS1 adhesion molecule, nephrin)
- NPHS2 (NPHS2 stomatin family member, podocin)
- NR2F6 (nuclear receptor subfamily 2 group F member 6)
- PAGR1 (PAXIP1 associated glutamate rich protein 1)
- PHGDH (phosphoglycerate dehydrogenase)
- PLXNA1 (plexin A1)
- PMPCA (peptidase, mitochondrial processing subunit alpha)
- PNLIPRP2 (pancreatic lipase related protein 2 (gene/pseudogene))
- POLD4 (DNA polymerase delta 4, accessory subunit)
- PRY (PTPN13 like Y-linked)
- PTK2B (protein tyrosine kinase 2 beta)
- RAB27A (RAB27A, member RAS oncogene family)
- RPL18 (ribosomal protein L18)
- SERPINA6 (serpin family A member 6)
- ST3GAL6 (ST3 beta-galactoside alpha-2,3-sialyltransferase 6)
- SYNGR3 (synaptogyrin 3)
- TMEM258 (transmembrane protein 258)
- VIPAS39 (VPS33B interacting protein, apical-basolateral polarity regulator, spe-39 homolog)
- WASHC3 (WASH complex subunit 3)

Down-regulated or lower (36):
ADGRE5 ADRB3 AKAP13 ALOX5AP ANAPC5 AOX1 ARHGAP11A ASMT ATF7IP ATXN1 BDH2 CACNA1I CDC14B CDK16 CNOT6 COPS7B COPS8 CUL5 DTNA DYRK1B EAF2 ENPP1 GFAP HAVCR1 HLA-DRA
IGFBP1 LSM14A MFSD1 MRM1 NPAS2 NUP188 OSBPL3 PRDX3 TAOK2 TM4SF1 TMEM230
